Gene set: TERC KO mouse GSE2498 sample 996
Species: Mus musculus
Database: Enrichr library Gene Perturbations from GEO
Study: GSE2498
Set type: genes differentially expressed after knockdown, knockout, mutation or overexpression of the named gene
Resource: http://www.ncbi.nlm.nih.gov/geo/

Up-regulated or higher (213):
Myo7a Rps23 BC026585 Aqp7 Odc1 Ubr4 Gnai3 Srpk1 Dync1h1 Tpgs2 Csnk2b Prdx1 Mgat1 Chd4 Zfp94 Ociad1 Ybx1 Sox13 Mylk Eef1a1 Inpp4a Mfge8 Rpl41 Rae1 Mt1
Slc25a17 Basp1 Ndufa5 Rogdi Tollip Pla2g2c Polr2a Ubc Mt3 Sprr2g Dcn Ldhc Ndufv1 Glrx3 Foxo4 Gstm5 Phf7 Prm1 Ndufs2 Mir686 Map4k1 Svil Sec16a Dpcd Bri3
Paip2b Elovl5 2610042L04Rik Rbm17 Hspa9 Rnf10 Rpl37a Npm3 Gstm2 Fscn1 U2af2 Zfr Dnpep Hmgn1 Llgl1 Tmem97 Btg2 Csnk1g2 Eif1b Herc1 Med27 Pabpc1 LOC674800 Cox8c Aard
Gsg1 Ssx2ip Gstm1 Cdca8 Odf1 Sprr2e Rrp1 Aopep Serf1 Nt5dc3 Pebp1 Actg1 Rpl34 Mrps14 Rnf19a Tmem129 Baz2a P4hb Gapdhs Timm17b Hdlbp Tnp1 Stom Atp5f1a Ptges3
Ahcyl1 Hsp90aa1 Mark2 Copb2 Sft2d1 Itgb1 Styx Tra2b Crisp2 Agt Nudcd3 Rps24 H2-T18 Psmg4 Snrpb Tuba3a Igfbp6 Dnaaf10 Csde1 Gpr50 Dpep3 Gpi1 Itpk1 Cox7c Gpr27
Arid2 Ptms Sfmbt2 Gstm3 Med22 Prkar1a Clu Psg17 Exosc5 Taf9-ps Scd2 Aco2 Cnot1 Ndufa2 Calm1 Rps6 Igf2bp2 Il27ra Ppp6r3 Copa Hoxd8 Nomo1 Usp34 Ctsl Prp2
Rpl21 Rsph1 Tuba3b Gm4354 Pcid2 Timm17a Slc7a5 Gpx4 Ube2l3 Ubb Mycbp2 Gm4983 Htra2 Cstpp1 Matr3 Rcc1 Rbbp7 Oaz3 Krtap5-1 Kif22 Stk40 Zp3r Rpl10 Cops9 Nrdc
Epn2 Ptgds GM20341 Psap Acta2 App Immt Lamp1 Psmc6 Calm2 Kdelr1 Hgs Ugt1a10 Hypk H3f3b Gm9292 Limk1 Hdac6 Yipf3 Zwint Rps15a Ubl5 Sf3a2 Aldh1a1 Tmod3
Tnp2 Rpl6 H3c14 Surf4 Plk3 1110004F10Rik Psma6 Tff1 Gm10709 Nelfe Gm10845 H2ac6 Rac1

Down-regulated or lower (387):
2310061I04Rik, Aamp, Abcb9, Abcc3, Abhd16a, Abhd5, Abhd8, Acbd6, Acot7, Actg2, Actl7b, Acyp1, Adam3, Agpat3, Aif1, Akap1, Akirin2, Aldoart2, Alyref, Anapc11, Anxa6, Ap1m1, Ap2a1, Ap3s1, Apoc2,
Arf1, Arfgap2, Arl2bp, Arl4a, Arsa, Art3, Asf1a, Atp5po, Atp6v1g1, B9d1, Bag6, BC089491, BC100451, Bcap29, Bcl7c, Bpgm, Bsg, Btf3, Cand1, Capza1, Capza3, Ccna1, Ccnb2, Ccnd3, Cct4,
Cct7, Cct8, Cd320, Cd55b, Cdc20, Cdc34, Cdh2, Cdkl2, Cdkn1c, Cdkn3, Cenpv, Cetn1, Cetn3, Cfap20, Chchd7, Chl1, Chpt1, Chrac1, Chrne, Cks2, Clec2m, Clpb, Coil, Cops4, Cops7a,
Cox5b, Cox6a1, Cox6c, Cox7a2, Crat, Cul3, Cystm1, Cyth2, D1Pas1, Dazap2, Dctn2, Dctn6, Ddit3, Ddt, Ddx25, Dhx40, Dap3, Dlgap4, Dmrtb1, Dnajb1, Dnajb13, Dnajb3, Dnajb4, Dnajc15, Drap1,
Drc1, Dtx2, Dvl1, Dynll1, Dynlt2a3, Edf1, Eef2, Efhd1, Egln2, Ehmt2, Eif2b4, Eif3g, Eif4a3, Elob, Elof1, Elovl2, Emc6, Enkd1, Eno1b, Erdr1x, Ergic3, Erh, Ewsr1, Fabp9, Fam110a,
Fars2, Fastk, Fbp1, Fbxw5, Fkbp4, Fyttd1, G6pc3, Get3, Gga1, Ggnbp1, Git1, Gm11353, Gm14632, Gm15772, Gnb2, Gng10, Gng5, Gps1, Grina, Gsk3a, Gtf2a2, Gtf2f2, H1f9, H2af-ps2, H2az1,
H3c2, H3f3a, Hagh, Haspin, Haus4, Hax1, Hbb-b1, Hbb-b2, Higd2a, Hk1, Hmgb4, Hsbp1, Hspa1l, Hspa2, Hspa4l, Ift172, Ik, Inpp5k, Isca1, Isca2, Isyna1, Itgae, Jpt1, Jund, Kdg4,
Klf4, Lancl1, Laptm4a, Ldha, Lmbr1l, Lrch4, Lrwd1, Lsm2, Lsm4, Man2c1, Map1lc3a, Mbd3, Med10, Med24, Med28, Meig1, Mesp1, Micos10, Mlycd, Mns1, Mok, Morf4l1, Mpc2, Mrfap1, Mrps11,
Mrps34, Mtch2, Mtdh, Mzt2, Nasp, Ncbp2as2, Ndufa9, Ndufb8, Ndufc1, Ndufs3, Ndufv2, Nherf1, Nicol1, Nkiras2, Nkx2-6, Nphp1, Npm1, Nudt16l1, Nudt9, Nup188, Nup62, Nup88, Nxt1, Oaz2, Ocel1,
Odf2, Pacrg, Pam16, Papolb, Pcbp1, Pcsk4, Pdcd5, Pdha2, Pdhb, Pdk3, Pdzk1ip1, Penk, Pgam2, Pgls, Phkg2, Phpt1, Pithd1, Pkig, Pla2g12a, Pla2g6, Plac9, Plec, Pnpla2, Polr1h, Polr2k,
Polr2l, Ppa2, Ppia, Ppp1r14b, Ppp3cc, Ppp4c, Prdx5, Prdx6b, Prkar2a, Prss39, Prss58, Prss59, Psmb6, Psmc2, Ptdss2, Ptp4a3, R3hcc1, Rabac1, Ran, Ranbp9, Rangap1, Rangrf, Rbbp4, Reep6, Rexo5,
Rfx2, Rnaseh2a, Rnf138, Rnf181, Rnf19b, Rnpepl1, Rpl13, Rpl18, Rpl19, Rpl22l1, Rpl23a, Rpl36, Rpl37, Rpl39l, Rps10, Rps11, Rps16-ps2, Rps18-ps6, Rps19, Rps2, Rps26, Rps27rt, Rps3, Rps5, Rsph3b,
Rtraf, Ruvbl2, Saysd1, Sbds, Scarb1, Scx, Sdhc, Sdhd, Serpinb6a, Sf3b5, Sgf29, Sh2b3, Sh3gl1, Sh3gl3, Sir2l1, Sirt2, Slc16a7, Slc25a39, Slc2a3, Smcp, Smim14, Snrp1c-ps2, Snrpd2, Snx1, Snx3,
Sod1, Sqor, Srp14, Srsf11, St6galnac2, Stat4, Stt3b, Stx5a, Suclg1, Sugt1, Syce2, Taf1b, Taf9, Tarbp2, Tbpl1, Tbrg1, Tcea2, Tcp10a, Tesk1, Thop1, Thumpd3, Timm13, Timm23, Timm8b, Tmem205,
Tmem230, Tmsb10, Tnpo2, Tom1, Tomm7, Tpt1, Trappc2l, Trim11, Trir, Tsks, Tssk1, Tssk2, Tulp2, Uba2, Ube2m, Ube2s, Ubxn6, Uchl5, Uck2, Unc50, Uqcc2, Uqcrc1, Uqcrq, Usp1, Vamp5,
Vars1, Vps28, Vrk3, Wdtc1, Ybx2, Ybx3, Ypel3, Znhit1, Znhit2, Znrd2, Zpbp, Zswim7
